Capturing Mild Cell-Based Dysautonomia GSE77513 1
Homo sapiens, Enrichr library RNAseq Automatic GEO Signatures Human

Study: GSE77513
Set type: genes differentially expressed between conditions of a GEO RNA-seq study

Up-regulated or higher (250):
DOCK8, ARSL, CDC42EP1, MBNL3, IL2RB, TFE3, CDKN1A, EGFLAM, ME1, ANXA8, TANC1, GZMK, ADAMTS19, NKD1, SOCS1, PTGS2, TPM2, AXIN2, MCC, SERPINB2, NEXN, ABCD1, EMD, MPP1, ETS1,
OSBPL10, SPARC, ISM1, CAVIN1, PRKCA, MDFI, CALHM4, BHLHE40, DNAJC3, S100A11, SRPX, SMARCD2, PLOD3, PCDHGA11, HEY2, DLC1, MAGED2, BEX3, FURIN, S100A6, MYL4, OLFML3, GNG12, NOTUM, TIMP1,
CNN1, EN1, AC004556.1, TNFRSF11B, GSN, APLNR, SLIT3, FHL2, CALHM5, PRDX4, ID1, VAMP7, RBMS3, EOGT, PTPRM, NAA10, VAMP8, VGLL2, COLEC12, TBXT, MYL9, MPZ, ZNF185, AMER1, FGF12,
TBX3, CCN1, GPSM3, MIXL1, GSTM1, BGN, TGFB1, KRT19, S100A10, CCN3, HES1, OSTF1, CD99, BAMBI, KRT18, ZNF503, GADD45B, KRT5, ACTC1, CDX2, ADAM19, GTF2H2B, CAVIN3, RP11-15J10.1, ZCCHC24,
SYTL5, S100A16, CDX1, CXCL14, HAND1, TCEAL8, SPIN4, ITGA9, PAX3, SLC10A3, LMX1B, ZFP57, PCDHGB7, GDF7, KRT16, VTN, KRT7, APOE, ITGB1, MSX2, TMC6, UBE2A, HAS2, PYGL, CCDC140,
GABRP, CREG1, HNMT, HSPB1, PDZD11, EMILIN2, CCDC80, ANXA2, FRMPD4, ERBB3, KRT16P6, CASP8, EDA2R, SOST, MSX1, B4GALT1, ITM2A, IGFBP4, SH3KBP1, SHC1, TNFRSF12A, GPAT3, FMOD, CLIC6, PKP1,
WWC3, ALPK2, FOXQ1, OSR2, UTP14A, ANXA11, RRBP1, TMSB4X, CST1, VIL1, THNSL2, SRPX2, POU4F1, ANXA3, TCEAL9, ITGB6, FLNC, SAT1, JDP2, PLP2, ARHGAP10, ATP6AP2, TSPYL2, CTC-429P9.4, BCAP31,
RP11-512M8.5, SST, TFAP2A, THBS2, ARAF, SLC25A5, IER3, ACOT9, SOCS2, ATF3, COL18A1, LGI1, SUCO, CST6, CD9, LYPD1, COL4A4, DSP, CCN2, INSC, RASL12, TSR2, ACTA2, FLNA, SERPINA1,
KCNC3, NPR3, NSDHL, PGRMC1, THBS1, PLAU, MYL12B, CORO2A, CYP24A1, CSRNP1, RBMS1, PPP1R3B, SFN, FAM89A, FHIP1A, TM4SF18, TNFRSF1A, KRT8, HCCS, DKK1, COL23A1, TAGLN, KRTAP2-3, PERP, TMBIM1,
COL4A3, ITGA8, PGF, EDNRA, RGS5, CRABP2, IL6, SOX10, VMP1, TMEM200B, TMPRSS11E, ELF4, EGFL6, NDUFA1, ID3, CAST, KLK6, SLC35A2, ELK3, RP11-1280N14.3, NID2, KRT17, FMN1, GDF10, ZYX

Down-regulated or lower (250):
MAP6, ANKRD13B, ZBTB20, RAB8B, TERF2IP, MSI1, TLCD3B, ZSWIM5, AC024162.2, CBARP, AGAP7P, GAREM2, CARMIL3, SCRT1, LINC02693, NPY2R, FUT9, NRCAM, CES1, CELSR3, CDKN1C, CKB, SOX11, NAV1, JAKMIP2,
CNIH2, CDH10, CCDC184, NEK9, CELF3, PTPRS, DENND6B, AC016708.2, CCDC136, NCAM1, FZD8, MYO5BP2, HES5, ALG10B, BRSK2, SORBS2, SLCO5A1, ANKS1B, MAPK15, NSG2, SEMA6C, CPAMD8, NLGN1, PDIA2, PAK5,
PTPN5, ELP1, NEXMIF, ELAVL2, RASA4, UBE2QL1, ELAVL3, CHN2, YPEL1, MAP1B, RPL3P2, CTNNA2, FRY, NSG1, RPS2P46, RP11-577H5.5, SLC17A6, BSN, NAIP, KCNH8, DDR1, RUNDC3A, CLIP3, SPTBN2, MKRN3,
CADPS, KNDC1, SLITRK2, KIF21B, SVOP, DPYSL5, STMN2, DLL1, AMY2B, IFTAP, KCNJ9, DGKI, RTN1, CELSR2, STMN4, WDR17, GMIP, GDAP1, MYO16, ZSCAN18, SYP, POU3F3, CPT1C, SHISA2, SYT1,
MPP3, KIF5C, ADGRB3, ABCC8, RFX3, DCX, GPR6, SLC4A8, RADX, AGAP1, RPS6KA2, AKAP6, ST18, LEMD1, GPR153, TRIM46, FBXL16, CIMAP1B, PKIA, FABP7, SRGAP3, DIRAS1, MAPK11, RUFY3, KHDRBS2,
NOVA1, GPC2, TCEAL2, RIMKLA, MAST1, PCDHA11, TUBB3, CAMKV, MAPK12, SEZ6L2, BRSK1, RPL13P12, ARVCF, GAL3ST4, NOVA2, SYT5, NRXN1, CRMP1, CTC-575D19.1, NRXN2, ABAT, LHX2, PRDM16, DCC, PHF21B,
RELN, ARHGDIG, ARK2C, CHRNB2, CTNND2, FOXG1, TMEM178B, SLC25A29, CCDC177, ELAVL4, DHX40P1, GPM6A, SIX3, MAP2, KLHDC8A, DOCK3, ST6GALNAC5, NLRP2, KCNT2, SEPTIN3, INSM1, SORCS1, ZFTA, ISLR2, SARM1,
MYT1, TSPYL5, SYT11, RGMA, PAK3, PRRT2, RALGDS, ATP1A3, ZDBF2, NACAD, PSD3, RASSF2, RP11-958N24.2, ATP10D, CH17-478G19.2, CDYL2, STK32A, TTBK1, TMEM151B, CCSER1, ADGRG1, SLC37A1, EP300, GABRA3, MYT1L,
NNAT, DAAM1, PRR36, CDH12, RASGRP1, ME3, DNAH6, HERC2P3, ST8SIA1, FSD1L, LRRC49, KCNH7, MTURN, MAPK8IP1, SLITRK4, LMO3, ZBTB16, VEPH1, SMOC1, ASTN1, KIAA0408, BACE2, PHYHIPL, INSM2, TBR1,
ZNF37A, NAPRT, RP11-111F5.2, APC2, PIANP, MIR9-1HG, ECHDC3, BRINP2, NDRG4, PCMTD1, RP11-124L9.6, FEZF1, CNGB1, PTPRN2, KCNN1, RNF175, MMRN1, RP3-403A15.5, PODXL2, TMEM169, CEND1, PPIEL, PWWP3B, KIF5A, ACTL6B
